Organism: Homo sapiens
Source: Enrichr library LINCS L1000 Chem Pert
Set type: genes differentially expressed after treatment with a drug or compound
Resource: https://clue.io/

Up-regulated or higher (41):
ACTB ALDH18A1 AMDHD2 ANP32A ANXA2P1 APBA1 ARHGAP25 ARIH1 ATP2B2 BMP10 C1orf35 CAPRIN1 CD33 CEP97 CLDN15 COL10A1 CPN2 CREM CYP2C9 CYP51A1 DDR2 DMWD EDEM3 EPOR ERG
GAPDH H2BC8 HTR5A KCNF1 MAGOHB MAMLD1 MBNL1 POLD4 PROS1 PTK2B SH3BP5 SLC14A2 SMC1A STK10 TJP1 XBP1

Down-regulated or lower (38):
- CHST3 (carbohydrate sulfotransferase 3)
- AP3S2 (adaptor related protein complex 3 subunit sigma 2)
- BATF (basic leucine zipper ATF-like transcription factor)
- MYDGF (myeloid derived growth factor)
- APOA1 (apolipoprotein A1)
- CASP10 (caspase 10)
- H4C4 (H4 clustered histone 4)
- CREB3L1 (cAMP responsive element binding protein 3 like 1)
- CA12 (carbonic anhydrase 12)
- CACNA1I (calcium voltage-gated channel subunit alpha1 I)
- IL16 (interleukin 16)
- STAMBP (STAM binding protein)
- ADAMTS7 (ADAM metallopeptidase with thrombospondin type 1 motif 7)
- MOG (myelin oligodendrocyte glycoprotein)
- ABHD2 (abhydrolase domain containing 2, acylglycerol lipase)
- ETF1 (eukaryotic translation termination factor 1)
- ARTN (artemin)
- NAXD (NAD(P)HX dehydratase)
- ANK2 (ankyrin 2)
- ASMT (acetylserotonin O-methyltransferase)
- GNG5 (G protein subunit gamma 5)
- RAD50 (RAD50 double strand break repair protein)
- NPRL3 (NPR3 like, GATOR1 complex subunit)
- ATG9A (autophagy related 9A)
- GLRX (glutaredoxin)
- CAV1 (caveolin 1)
- TAF1A (TATA-box binding protein associated factor, RNA polymerase I subunit A)
- NRP1 (neuropilin 1)
- DSG2 (desmoglein 2)
- CCND2 (cyclin D2)
- EYA2 (EYA transcriptional coactivator and phosphatase 2)
- ARHGAP28 (Rho GTPase activating protein 28)
- CETP (cholesteryl ester transfer protein)
- UTP25 (UTP25 small subunit processome component)
- NOS3 (nitric oxide synthase 3)
- AGGF1 (angiogenic factor with G-patch and FHA domains 1)
- ANAPC5 (anaphase promoting complex subunit 5)
- CALU (calumenin)

Gene list: CPC003 HCC515 24H-mrs 1220-10.0
